# LJP006 A549 24H-PD-0325901-0.12

Organism: Homo sapiens
Source: Enrichr library LINCS L1000 Chem Pert
Set type: genes differentially expressed after treatment with a drug or compound
Resource: https://clue.io/

Up-regulated or higher (91):
- NEBL (nebulette)
- DLG5 (discs large MAGUK scaffold protein 5)
- FXYD3 (FXYD domain containing ion transport regulator 3)
- SERPINA3 (serpin family A member 3)
- STAT3 (signal transducer and activator of transcription 3)
- WIF1 (Wnt inhibitory factor 1)
- DDX60 (DExD/H-box helicase 60)
- KRT15 (keratin 15)
- DDX3Y (DEAD-box helicase 3 Y-linked)
- FBLN1 (fibulin 1)
- IFITM2 (interferon induced transmembrane protein 2)
- CD24 (CD24 molecule)
- IL32 (interleukin 32)
- ZNF91 (zinc finger protein 91)
- TAX1BP3 (Tax1 binding protein 3)
- EIF1AY (eukaryotic translation initiation factor 1A Y-linked)
- TXNIP (thioredoxin interacting protein)
- ISG15 (ISG15 ubiquitin like modifier)
- CRIP1 (cysteine rich protein 1)
- KRT7 (keratin 7)
- S100A10 (S100 calcium binding protein A10)
- RAB11FIP1 (RAB11 family interacting protein 1)
- TTC39A (tetratricopeptide repeat domain 39A)
- TNFSF10 (TNF superfamily member 10)
- DUSP1 (dual specificity phosphatase 1)
- IGFBP7 (insulin like growth factor binding protein 7)
- IFITM3 (interferon induced transmembrane protein 3)
- MX1 (MX dynamin like GTPase 1)
- ADD3 (adducin 3)
- P2RX4 (purinergic receptor P2X 4)
- RASGRP1 (RAS guanyl releasing protein 1)
- SFRP1 (secreted frizzled related protein 1)
- LAPTM4B (lysosomal protein transmembrane 4 beta)
- HMOX1 (heme oxygenase 1)
- PTPN6 (protein tyrosine phosphatase non-receptor type 6)
- BNIP3L (BCL2 interacting protein 3 like)
- GADD45B (growth arrest and DNA damage inducible beta)
- BEX1 (brain expressed X-linked 1)
- MVP (major vault protein)
- LAMA3 (laminin subunit alpha 3)
- KLF6 (KLF transcription factor 6)
- PDZK1IP1 (PDZK1 interacting protein 1)
- NUPR1 (nuclear protein 1, transcriptional regulator)
- IRF9 (interferon regulatory factor 9)
- RBP1 (retinol binding protein 1)
- PSMB8 (proteasome 20S subunit beta 8)
- C3 (complement C3)
- CFB (complement factor B)
- GLS (glutaminase)
- EFEMP1 (EGF-like fibulin extracellular matrix protein 1)
- CA12 (carbonic anhydrase 12)
- NREP (neuronal regeneration related protein)
- OSR2 (odd-skipped related transciption factor 2)
- SERPINE1 (serpin family E member 1)
- GSTA1 (glutathione S-transferase alpha 1)
- LTBP1 (latent transforming growth factor beta binding protein 1)
- PHYH (phytanoyl-CoA 2-hydroxylase)
- SFN (stratifin)
- GABRP (gamma-aminobutyric acid type A receptor subunit pi)
- HLA-F (major histocompatibility complex, class I, F)
- DEPP1 (DEPP autophagy regulator 1)
- OAS1 (2'-5'-oligoadenylate synthetase 1)
- PXDN (peroxidasin)
- CLU (clusterin)
- OPTN (optineurin)
- S100A14 (S100 calcium binding protein A14)
- SELENOP (selenoprotein P)
- EFNA1 (ephrin A1)
- HSPB8 (heat shock protein family B (small) member 8)
- TSKU (tsukushi, small leucine rich proteoglycan)
- SYNGR3 (synaptogyrin 3)
- RNASE1 (ribonuclease A family member 1, pancreatic)
- DNAJB2 (DnaJ heat shock protein family (Hsp40) member B2)
- HOXA5 (homeobox A5)
- GSTA4 (glutathione S-transferase alpha 4)
- IFITM1 (interferon induced transmembrane protein 1)
- RHOB (ras homolog family member B)
- SOX4 (SRY-box transcription factor 4)
- IFIT1 (interferon induced protein with tetratricopeptide repeats 1)
- FSTL1 (follistatin like 1)
- OLFM4 (olfactomedin 4)
- SULT1A1 (sulfotransferase family 1A member 1)
- IFI6 (interferon alpha inducible protein 6)
- SLPI (secretory leukocyte peptidase inhibitor)
- KDM5D (lysine demethylase 5D)
- GDPD5 (glycerophosphodiester phosphodiesterase domain containing 5)
- DSP (desmoplakin)
- COL4A1 (collagen type IV alpha 1 chain)
- CAMK2N1 (calcium/calmodulin dependent protein kinase II inhibitor 1)
- IFI27 (interferon alpha inducible protein 27)
- IFI44L (interferon induced protein 44 like)

Down-regulated or lower (56):
ABCC5 ADGRG6 ANXA1 ARL4C BHLHE41 CD200 CDC6 CEMIP CENPA CTNNAL1 CXCL1 CXCL8 DKK1 DUSP4 DUSP6 ECT2 ETV1 ETV5 EXO1 FKBP14 FOSL1 GALNT12 HJURP HMGA1 ITGB5
KIF14 KIF18B KLK11 LMNB2 LSM5 MAL MSH2 NTS ODC1 PDE4B PELI1 PHLDA1 PSAT1 QPCT RAD51AP1 RFC5 RGS2 RPIA S100A12 SLC7A11 SPRED2 SPRR3 SPRY2 ST3GAL5 ST3GAL6
STEAP1 TIAM1 TIMM9 TMEM158 TSPAN7 ZBTB18
